# CPC014 A549 24H-ei-293-10.0

Organism: Homo sapiens
Source: Enrichr library LINCS L1000 Chem Pert
Set type: genes differentially expressed after treatment with a drug or compound
Resource: https://clue.io/

Up-regulated or higher (137):
- ADAMTS8 (ADAM metallopeptidase with thrombospondin type 1 motif 8)
- ADRA2A (adrenoceptor alpha 2A)
- AGER (advanced glycosylation end-product specific receptor)
- AGPAT5 (1-acylglycerol-3-phosphate O-acyltransferase 5)
- ANAPC5 (anaphase promoting complex subunit 5)
- ARHGAP19 (Rho GTPase activating protein 19)
- ARHGAP22 (Rho GTPase activating protein 22)
- ARHGAP33 (Rho GTPase activating protein 33)
- ARHGAP35 (Rho GTPase activating protein 35)
- ATOSB (atos homolog B)
- ATP2A3 (ATPase sarcoplasmic/endoplasmic reticulum Ca2+ transporting 3)
- ATXN2L (ataxin 2 like)
- C11orf71 (chromosome 11 open reading frame 71)
- CARD8 (caspase recruitment domain family member 8)
- CCDC59 (coiled-coil domain containing 59)
- CCL17 (C-C motif chemokine ligand 17)
- CDC14A (cell division cycle 14A)
- CNPPD1 (cyclin Pas1/PHO80 domain containing 1)
- COCH (cochlin)
- CPSF7 (cleavage and polyadenylation specific factor 7)
- DHX38 (DEAH-box helicase 38)
- DNAJC6 (DnaJ heat shock protein family (Hsp40) member C6)
- DNMT1 (DNA methyltransferase 1)
- DPT (dermatopontin)
- DPYSL4 (dihydropyrimidinase like 4)
- EDEM1 (ER degradation enhancing alpha-mannosidase like protein 1)
- EHD2 (EH domain containing 2)
- EID1 (EP300 interacting inhibitor of differentiation 1)
- EN1 (engrailed homeobox 1)
- GPALPP1 (GPALPP motifs containing 1)
- HACL2 (2-hydroxyacyl-CoA lyase 2)
- HNRNPA3 (heterogeneous nuclear ribonucleoprotein A3)
- HUNK (hormonally up-regulated Neu-associated kinase)
- HUS1 (HUS1 checkpoint clamp component)
- ICA1 (islet cell autoantigen 1)
- ID4 (inhibitor of DNA binding 4)
- IDH3A (isocitrate dehydrogenase (NAD(+)) 3 catalytic subunit alpha)
- IGF2R (insulin like growth factor 2 receptor)
- IGFALS (insulin like growth factor binding protein acid labile subunit)
- IGFBP1 (insulin like growth factor binding protein 1)
- IGKC (immunoglobulin kappa constant)
- IL22RA1 (interleukin 22 receptor subunit alpha 1)
- IQSEC3 (IQ motif and Sec7 domain ArfGEF 3)
- ISL1 (ISL LIM homeobox 1)
- ITCH (itchy E3 ubiquitin protein ligase)
- ITGBL1 (integrin subunit beta like 1)
- ITM2B (integral membrane protein 2B)
- ITPK1 (inositol-tetrakisphosphate 1-kinase)
- ITPR1 (inositol 1,4,5-trisphosphate receptor type 1)
- JUN (Jun proto-oncogene, AP-1 transcription factor subunit)
- KCNJ12 (potassium inwardly rectifying channel subfamily J member 12)
- KCNJ3 (potassium inwardly rectifying channel subfamily J member 3)
- KCNMA1 (potassium calcium-activated channel subfamily M alpha 1)
- KDM6A (lysine demethylase 6A)
- KIF18B (kinesin family member 18B)
- KIF22 (kinesin family member 22)
- KRT16 (keratin 16)
- LAMP2 (lysosome associated membrane protein 2)
- LHFPL6 (LHFPL tetraspan subfamily member 6)
- LILRA6 (leukocyte immunoglobulin like receptor A6)
- LILRB3 (leukocyte immunoglobulin like receptor B3)
- LIMK2 (LIM domain kinase 2)
- LMO4 (LIM domain only 4)
- MAP2K2 (mitogen-activated protein kinase kinase 2)
- MAP4K5 (mitogen-activated protein kinase kinase kinase kinase 5)
- MAPKBP1 (mitogen-activated protein kinase binding protein 1)
- MEIS3P1 (Meis homeobox 3 pseudogene 1)
- MSX1 (msh homeobox 1)
- MT1G (metallothionein 1G)
- MTMR7 (myotubularin related protein 7)
- NBR1 (NBR1 autophagy cargo receptor)
- NCR3 (natural cytotoxicity triggering receptor 3)
- NEU2 (neuraminidase 2)
- NFIB (nuclear factor I B)
- NOP14-AS1 (NOP14 antisense RNA 1)
- NOX4 (NADPH oxidase 4)
- NPAS2 (neuronal PAS domain protein 2)
- NPY (neuropeptide Y)
- NR2E3 (nuclear receptor subfamily 2 group E member 3)
- NR4A3 (nuclear receptor subfamily 4 group A member 3)
- NRP1 (neuropilin 1)
- NRXN2 (neurexin 2)
- OLFML2B (olfactomedin like 2B)
- OPRPN (opiorphin prepropeptide)
- OR1D2 (olfactory receptor family 1 subfamily D member 2)
- P2RY14 (purinergic receptor P2Y14)
- P2RY2 (purinergic receptor P2Y2)
- PATJ (PATJ crumbs cell polarity complex component)
- PBX1 (PBX homeobox 1)
- PDE4DIP (phosphodiesterase 4D interacting protein)
- PIGF (phosphatidylinositol glycan anchor biosynthesis class F)
- PKLR (pyruvate kinase L/R)
- PMEPA1 (prostate transmembrane protein, androgen induced 1)
- PNOC (prepronociceptin)
- PPFIBP2 (PPFIB scaffold protein 2)
- PPIA (peptidylprolyl isomerase A)
- PPP1R17 (protein phosphatase 1 regulatory subunit 17)
- PPP1R9A (protein phosphatase 1 regulatory subunit 9A)
- PRCP (prolylcarboxypeptidase)
- PRDM5 (PR/SET domain 5)
- PRDM9 (PR/SET domain 9)
- PRKCI (protein kinase C iota)
- PRPF38B (pre-mRNA processing factor 38B)
- PRR14 (proline rich 14)
- PTGDR (prostaglandin D2 receptor)
- PVALB (parvalbumin)
- PVR (PVR cell adhesion molecule)
- PYY (peptide YY)
- QKI (QKI, KH domain containing RNA binding)
- RAB3GAP2 (RAB3 GTPase activating non-catalytic protein subunit 2)
- RBCK1 (RANBP2-type and C3HC4-type zinc finger containing 1)
- RHAG (Rh associated glycoprotein)
- SCYL3 (SCY1 like pseudokinase 3)
- SEC63 (SEC63 protein translocation regulator)
- SHTN1 (shootin 1)
- SND1-IT1 (SND1 intronic transcript 1)
- TAF1D (TATA-box binding protein associated factor, RNA polymerase I subunit D)
- TAF6 (TATA-box binding protein associated factor 6)
- TALDO1 (transaldolase 1)
- TANC2 (tetratricopeptide repeat, ankyrin repeat and coiled-coil containing 2)
- TAOK2 (TAO kinase 2)
- TBXA2R (thromboxane A2 receptor)
- TCF12 (transcription factor 12)
- TCF3 (transcription factor 3)
- TCP10L3 (t-complex 10 like 3 (pseudogene))
- TEAD3 (TEA domain transcription factor 3)
- TFCP2 (transcription factor CP2)
- TGFBR2 (transforming growth factor beta receptor 2)
- TGM5 (transglutaminase 5)
- TM4SF1 (transmembrane 4 L six family member 1)
- TM9SF1 (transmembrane 9 superfamily member 1)
- TMPRSS3 (transmembrane serine protease 3)
- TNFAIP8 (TNF alpha induced protein 8)
- UBAP2L (ubiquitin associated protein 2 like)
- WNT7A (Wnt family member 7A)
- WSB2 (WD repeat and SOCS box containing 2)
- ZKSCAN4 (zinc finger with KRAB and SCAN domains 4)

Down-regulated or lower (160):
CCND3, BCAT2, ATP9A, CHD3, CCDC33, STAT5B, DDX19A, CTSE, ADAP2, ASPN, JADE2, ENGASE, BNC1, DDX5, HDGFL3, EP300, CALML5, ASIC3, CTSS, C8A, CRB1, EDNRB, DAXX, CIB2, TNFRSF21,
CASKIN2, TCEA2, DCP1A, CDV3, CD84, ZNF91, DSP, RAB11B, RPL39L, CYLD, CREBL2, TASOR2, METRN, AKAP10, ABCA6, IQGAP1, BECN1, CD81, CLN3, ETV7, DNAJB4, ADCY10, CASP3, TAF7L, DDR1,
DENR, EML3, USP14, CD86, CA12, AGL, GRB10, HIKESHI, GOLGB1, RAB27A, KLHL21, ACKR5, CARTPT, TPM1, ESRRA, ATRX, C2CD2, CFAP410, PSMD2, COPS8, CCL19, AUP1, ZNF862, HEG1, ARMH3,
ARHGAP25, CARD10, ATXN7L1, FOXA2, APEH, C2, BMP1, EHD1, EPHA3, CEP83, GNG5, MYL9, CCHCR1, CFLAR, CST1, PLS1, UTP25, FKBP4, CIAO3, FBXO11, BRCA2, BAD, JMJD6, AMPD3, ELK4,
CCDC40, AMACR, SCP2, APOC4, PARP1, CD59, FAM149A, FGA, FCAR, ADAMTS9, CALD1, HLA-B, HEBP1, BTC, ATP6V1D, PROS1, TIMP2, BNC2, UBE2J1, ARPC2, B4GALT3, B3GALT1, CHMP6, PHGDH, NPC1,
ANKRD12, CTNND1, AMZ2, APBB2, MISP, CENPI, SATB1, TBP, HOOK1, AQP1, GNA11, DIAPH1, BGN, CNOT4, ODAD2, CENPC, LRP10, HPRT1, CALM1, ESR2, CHIC2, KIT, AURKA, BHLHE40, AKAP1,
ADGRB3, CABIN1, GLI2, CBFB, DSG2, HFE, CD47, PTK2B, TRIB1, ESS2
